Organism: Homo sapiens
Source: Enrichr library LINCS L1000 Chem Pert
Set type: genes differentially expressed after treatment with a drug or compound
Resource: https://clue.io/

Up-regulated or higher (38):
- ACSF2 (acyl-CoA synthetase family member 2)
- ADRA1A (adrenoceptor alpha 1A)
- AKAP13 (A-kinase anchoring protein 13)
- ASB4 (ankyrin repeat and SOCS box containing 4)
- AURKA (aurora kinase A)
- BAZ2A (bromodomain adjacent to zinc finger domain 2A)
- BEST2 (bestrophin 2)
- BTF3P11 (basic transcription factor 3 pseudogene 11)
- CCDC144A (coiled-coil domain containing 144A)
- CDKN2D (cyclin dependent kinase inhibitor 2D)
- CENPN (centromere protein N)
- CTRB2 (chymotrypsinogen B2)
- DEFB1 (defensin beta 1)
- DTNA (dystrobrevin alpha)
- DYNC1LI2 (dynein cytoplasmic 1 light intermediate chain 2)
- EPS8 (EGFR pathway substrate 8, signaling adaptor)
- FAM234B (family with sequence similarity 234 member B)
- GNL3L (G protein nucleolar 3 like)
- HAVCR1 (hepatitis A virus cellular receptor 1)
- IL16 (interleukin 16)
- IPO9 (importin 9)
- IVNS1ABP (influenza virus NS1A binding protein)
- KAT7 (lysine acetyltransferase 7)
- KCNK7 (potassium two pore domain channel subfamily K member 7)
- KHDRBS3 (KH RNA binding domain containing, signal transduction associated 3)
- KPNB1 (karyopherin subunit beta 1)
- LIMCH1 (LIM and calponin homology domains 1)
- MAU2 (MAU2 sister chromatid cohesion factor)
- NPBWR2 (neuropeptides B and W receptor 2)
- OTOF (otoferlin)
- PKIG (cAMP-dependent protein kinase inhibitor gamma)
- PLS1 (plastin 1)
- PMP22 (peripheral myelin protein 22)
- PRY (PTPN13 like Y-linked)
- SFRP1 (secreted frizzled related protein 1)
- ST3GAL6 (ST3 beta-galactoside alpha-2,3-sialyltransferase 6)
- TIMM8A (translocase of inner mitochondrial membrane 8A)
- ZNF365 (zinc finger protein 365)

Down-regulated or lower (19):
AGK, ANKRA2, APOC4, APOE, ASGR2, ATP6V0E2, BRCA2, CCDC33, CCDC40, DCPS, DPT, EPAS1, FFAR2, FOXG1, HDLBP, HLA-DRA, HSD17B12, SMC3, ZNF232

Gene list: CPC020 VCAP 24H-hydroflumethiazide-10.0
